QRFPR knockdown 96h HCC515
Homo sapiens, Enrichr library L1000 Kinase and GPCR Perturbations

Set type: genes differentially expressed after knockdown, knockout, mutation or overexpression of the named gene
Resource: https://clue.io/

Up-regulated or higher (300):
SPIN2A PPP1R7 SEMA3D CCDC92 AICDA HTR7 H2BC3 CNTN5 SLC35G2 RPN1 EIF4A1 HOXD3 CCNF EDC4 FGF4 ZNF280D CPLANE1 DIAPH2-AS1 ARL3 NMBR DCAKD PSG7 F2RL3 TUBG1 SLITRK3
SCUBE2 GADD45GIP1 TRANK1 CNOT9 CHM ICAM3 SRRM1 CREB3 ETNPPL PRO2012 TMSB10 H3-4 DOCK5 DUSP7 TF PPBPP2 PCDHGA11 PPP3CB ZNF277 LSM12 WDR41 NOS3 KIN RERE MAML3
TSPAN4 SLC25A30 PSG6 TPI1 PMS2P5 HLA-DRB4 SEC14L3 PHOX2A TCP10L GRIA1 EHD4 RAP2A CAV3 DSCC1 PCDHGA3 CDH4 SSR3 GPR176 ATIC SCRG1 TAF12 OR6A2 DCLK2 RAMP3 SSX7
CACNA2D1 MAGEB1 OR2S2 MED18 NOC4L CBLN1 PYCR1 ANTXR1 RBMS2 USP29 CYB5R3 ZNF154 ALDH3B2 MSH3 H2AC18 VARS1 RFXAP OR2J2 PQBP1 HTR2C PAK4 MRPS18C CEP63 ACTB BAAT
DET1 CAVIN2 SNRNP40 CD93 RNF185 RABGAP1L NF1 SHMT1 PER2 CAAP1 QSER1 ATP5PD AGFG2 ZNF442 SPATA6 DUSP13B NTNG1 NCKIPSD HTR1A SV2C HOOK2 PURG IFIT1 MST1R CD22
MAGEB3 VGLL3 CATSPERB LOC100288594 ADRB2 LTA ARFGAP2 PLEKHA2 EEF1AKMT3 AIRIM LRAT SPOP LPAR4 ABL2 LIG3 CDKN2A-AS1 SLC27A3 IFNA21 TCAF1 CCDC170 PAXBP1 DHDDS PSCA FGF8 MCM3AP-AS1
PTGDR PSMD10 TOX4 NAGK SMIM2 TACC1 CAP2 DNAI7 DLGAP5 CXCR5 CALM2 PGGT1B SIM1 SLC39A2 ANAPC10 BTN1A1 IFI44L MYLIP FRMD4B S1PR1 TMPRSS5 YWHAB GABRA4 PDGFB RHOC
PCDHGA8 KANK3 SH3GLB2 SLC18A3 HNF1A PTGES3 ARHGAP10 G3BP1 MMRN2 ADAMTS5 NLGN1 KRT38 CASD1 DRC3 EPAS1 NUCLEOLIN IKBKB VAX2 HCFC1R1 KLHL29 FAM86C1P FUBP1 NME5 JAK3 NPDC1
CSNK1D TRIM33 EDRF1 EPPIN TAS2R16 MINDY2 ZCCHC4 CASP2 CD151 TMA16 CEP68 B4GALNT1 ZNF268 APEH SIGLEC7 BET1L PLCL1 DHRS3 PCDHGA1 SMARCA1 CNTRL HEMK2 FAM107A DFFB LAMA5
DGLUCY SCN8A PJA1 SSTR5 ZNF492 SOX18 ARK2N BTBD18 RPL13A SH2B2 PPIA ST14 ALPL RPAIN MYCNOS HAUS6 OR12D3 SZT2 MACF1 HCG4 SARDH PFN1 CNR1 BCL2 CORO7
VASP MAPK4 BIN1 NIN IFI6 EXOG RND2 MRPL20 PARP11 SSH3 AKAP5 INPP5B CUX1 PDCD6IP LSM7 CMA1 LAMA2 KANSL3 PTPRS MLYCD MPC2 FPGS SLC7A4 RERGL FUT5
ADAMTS12 DBI ZNF234 IDUA HELLS KAT6B LOC284244 ATP1A3 COX7C FCGR1A JPH2 CFAP74 STXBP6 CDC27 DNAI4 TEKT2 SPAG11A DGKE SP100 STN1 SEMA6B MID2 PDCD1LG2 ZNF136 PVT1

Down-regulated or lower (300):
ABCC8 ABHD8 ACOT7 ADAM20 ADCY1 ADM AIPL1 AMIGO2 ANAPC13 ANKFY1 AOC4P APOL5 ARFGAP1 ARFRP1 ASIC1 ASIC4 ATAT1 ATG3 ATP2B3 ATP6V0C BARX2 BAZ2A BCL2L11 BICDL1 BMP15
BRAF BTAF1 C1GALT1 C3orf36 C3orf52 CACNA1I CACNB4 CACNG5 CALR CAMK1G CAMK2A CAMKV CAPN2 CBLIF CCS CD6 CD63 CDK5 CEACAM3 CEBPB CELA3B CEMP1 CENPM CHRD CHRNE
CHST11 CIRSR CLUL1 CORO2A COX10 CPA1 CRABP1 CRK CYP2U1 CYP7B1 DAB1 DCAF8 DDX47 DENND1B DNAJC22 DNASE1L2 DOC2B DOHH DOK2 DSCAM DTX3 DUS1L DZANK1 EDN2 EFR3B
EHMT1 EMX1 ERICH1 ESRRA EXOC7 F2 FAM89B FARSA FASLG FBXO28 FBXO9 FEV FGD6 FGF23 FOXD1 FOXH1 FOXRED2 FSTL4 GABRA1 GABRQ GEMIN7 GJA8 GNRH2 GOLGA8G GP1BB
GPR45 GRAMD1B HAL HAND2 HCN2 HDAC1 HEATR6 HIF1A HLA-DQB1 HMCES HYAL3 IGHV5-78 IL12RB1 JOSD1 JPH3 KCNA2 KCNA3 KCNE2 KCNJ1 KCNJ14 KCNQ1DN KCNQ4 KCNS1 KHDC4 KIR2DL2
KIR2DS1 KIR2DS2 KPNA1 KYAT1 LARP1 LCMT2 LDHC LGALS13 LHFPL2 LILRB3 LIM2 LINC03124 LMO1 LOC100294145 LOC440792 LONRF3 LZTR1 MADCAM1 MAP3K10 MARK3 MARK4 MEF2D MIER2 MKRN3 MLN
MOCS1 MOS MS4A1 MS4A3 MSRA MTMR8 MUC6 MYOD1 N4BP2L2-IT2 N4BP3 NABP2 NCBP3 NCLN NDUFA13 NDUFA9 NECTIN1 NEURL1 NEUROD2 NEUROD6 NOS1 NPEPL1 NPHP4 NPPA NPTX2 NPY5R
NRF1 NUMA1 OAS3 OR3A1 OTOF P2RX2 P2RX6 PALB2 PATZ1 PCDHB1 PDC PDE6G PDIA2 PELO PEX5L PFDN6 PGPEP1 PHC3 PHF24 PHLDA1 PLA2G3 PLEKHA5 PLEKHM2 PLIN2 PLXNB3
PODXL2 PPARD PPP2R5D PPP4R3B PRKCG PRRG3 PRRG4 PRX PSMD2 PTCH2 PTPRN PYY RAB26 RAD17 RAD51 RANBP2 RAPGEF3 RHEB RMND5A RND3 RNF126P1 ROBO4 ROS1 RPAP1 RPL18
RPL31 RPS3 SARS1 SCAMP5 SDC1 SEMA4F SENP5 SETDB1 SFRP5 SFTPD SGK2 SIRT2 SLC17A4 SLC19A4P SLC1A6 SLC25A22 SLC35H1 SLC38A1 SLC38A12 SLC66A1 SLC7A5 SLC9A3 SOX2 SPATA2 SPP1
SSX5 ST3GAL1 ST3GAL2 SYDE1 TAC3 TACR1 TAF4 TBX4 THAP3 TIMELESS TIMP1 TIMP3 TMEM151B TMEM51 TMPRSS4 TNK1 TNR TOP3A TPSD1 TRAPPC3 TRIM15 TRIM62 TSPY1 TSR1 UBE2M
UBXN1 UCN VDR VIM VPS53 WDR25 WDR55 WNT10B WRAP53 XPC YBX2 ZBTB22 ZBTB7B ZCWPW1 ZFHX2 ZFP36L2 ZMYM3 ZNF223 ZNF276 ZNF335 ZNF771 ZNF787 ZNF804A ZNF814 ZNRF4
